Organism: Rattus norvegicus
Source: Enrichr library DrugMatrix
Set type: genes differentially expressed in rat or human cells and tissues after a compound
Resource: https://ntp.niehs.nih.gov/drugmatrix/

Up-regulated or higher (387):
Aadat, Abca2, Abhd14b, Abhd17c, Acaa1b, Acadm, Acadvl, Acox1, Acsm2, Acta2, Adi1, Adss2, Auh, Agrn, Agxt2, Akr1a1, Akr1b15, Akr7a3, Aldh6a1, Anapc5, Anp32e, Anpep, Ap2m1, Apbb2, Apoe,
Apoo, Arf4, Arid2, Arl8b, Atp1b1, Atp1b3, Atp5f1c, Atp5f1d, Atp5mc2, Atp5mc3, Atp5pb, Atp5po, Atp6ap2, Atp6v1c1, Atp6v1c2, Bcap31, Bckdhb, Bckdk, Bgn, Bkgd, Bpnt1, Bri3, Bsg, Bzw1, C13h1orf115,
C13h1orf116, C1qbp, Calm3, Canx, Ccdc47, Ccdc80, Ccni, Cd63, Cd74, Cdh1, Cdo1, Cela1, Ces1c, Ciapin1, Cib1, Cisd1, Clcnka, Clpx, Cltc, Cmpk1, Cnpy3, Coa5, Col4a1, Copa, Cops9,
Cotl1, Cox18, Cox19, Cox5a, Cpeb4, Cpq, Cpt1a, Crtap, Cryab, Crym, Cryz, Cs, Ctbp1, Ctdsp1, Cth, Cyb5a, Cycs, Cyp4a8, Cyp51, Dcph1, Dcxr, Ddx27, Decr1, Degs1, Dhrs1,
Dhtkd1, Dio1, Dpp4, Dpp7, Dram2, Dusp3, Dusp7, Echdc2, Echs1, Efr3a, Ei24, Eif4g2, Eif5, Epcam, Ephx1, Ermp1, Esd, Etnk1, Ewsr1, Ezr, Fmo1, Folr1, G6pc1, Gabarap, Gal,
Galnt11, Gars1, Gatm, Gclc, Gdi2, Gfm1, Glmp, Glul, Glyatl2, Glyr1, Gnb1, Gosr1, Gpx3, Grhpr, Gsta2, Gstm1, Gsta3, Gstp1, Gstt3, Haao, Hadh, Hao2, Haus4, Hbs1l, Hcfc1r1, Hibadh,
Higd2a, Hipk1, Hk1, Hmgn1, Hmgn3, Hnrnpk, Hsbp1, Hsf1, Hspe1, Htra1, Id3, Idh3g, Immt, Inmt, Inpp5b, Inpp5f, Isyna1, Ivns1abp, Kansl2, Kat2b, Kcna2, Kctd6, Kdelr1, Kgd4, Khk,
Kiaa1191, Pnp, Krt7, L1cam, Lamp1, Lamtor1, Lamtor2, Ldha, Ldhb, Lhpp, LOC120102456, LOC685548, LOC690109, Lrp2, Lrpap1, Ltbp4, Lypla2, Macir, Maf1, Mal2, Manba, Map2k1, Marchf6, Mbd3, Mccc1,
Mcee, Mdh2, Mesd, Mfn2, Mgp, Micos10, Mif, Mims1, Minpp1, Mpc1, Mrfap1, Mrpl17, Mrpl52, Mrps35, Mrps9, Msh2, Msrb1, Mtmr6, Myh9, Nap1l4, Nat8f3, Ndrg1, Ndufa3, Ndufa5, Ndufaf8,
Ndufb11, Ndufb5, Ndufs7, Nek7, Ninj1, Nipsnap1, Nit1, Nlgn2, Nme1, Nnt, Nr0b2, Nudt21, Nudt4, Oxa1l, Pah, Pan3, Parp2, Pbld1, Pcbp1, Pccb, Pck1, Pgam1, Pgk1, Pgrmc1, Phb2,
Plac8, Plekha1, Plekhb2, Plod2, Pls3, Pmvk, Pnpla2, Pnrc1, Podxl, Pole4, Ppp1cb, Ppp1cc, Ppp1r1b, Ppp2ca, Ppp2r1b, Prdx1, Psat1, Psma1, Psmd3, Tep1, Ptgr2, Pttg1ip, Puf60, Pycr2, Pyroxd2,
Rab11a, Rab29, Rack1, Rap1gap, Rarres2, Rbm39, Rela, Rexo4, RGD1561181, RGD1564906, Rheb, Rhoa, Rhot1, Rmnd5a, Rnf5, Rock2, Rps11, Rraga, RT1-Da, Rtl8a, S100a1, Samd4b, Scoc, Scp2, Sdcbp,
Sdhb, Sdhd, Sec11a, Sec31a, Selenbp1, Selenop, Septin4, Serp1, Sf3b2, Slc12a7, Slc17a5, Slc19a1, Slc22a2, Slc25a3, Slc25a33, Slc25a36, Slc27a2, Slc37a4, Slc38a2, Slc38a3, Slc3a1, Slc45a3, Slc48a1, Slc7a7, Smagp,
Smim14, Smpd1, Snw1, Snx3, Sod1, Sostdc1, Sparcl1, Spred2, Sptbn1, Srsf11, Srsf5, Stard7, Stat3, Stau1, Stmp1, Strn4, Sub1, Sypl1, Taldo1, Tardbp, Tbc1d14, Tbca, Tceal9, Tfrc, Timm13,
Tjp1, Tmbim6, Tmem205, Tmem50b, Tnfsf12, Tns1, Tomm22, Tpcn1, Tpm4, Tprg1l, Tpt1, Tram1, Trappc6a, Trim28, Tubb4b, Txn1, Ube2z, Ubqln4, Ubr4, Ugdh, UGT1A6, Umod, Unc5a, Upb1, Usp5,
Vdac2, Vegfa, Vps29, Wbp2, Wdr83os, Wls, Wwc2, Ypel3, Zfand6, Zfx, Zfyve21

Down-regulated or lower (213):
Acaa2, Acp2, Acy1, Add3, Adora3, Alcam, Amfr, Ankrd13c, Aqp7, Araf, Armc10, Atp2b1, Atp5f1a, Atp5mc1, Atp5mf, Banf1, Bend5, Bola1, C5h1orf210, Capn15, Ccng1, Ccnt2, Cdc50a, Cdkn1c, Cfl1,
Chchd3, Churc1, Cltrn, Cmbl, Commd6, Cope, Cops4, Copz1, Coro7, Cox7b, Cpd, Ctsh, Cxcl12, Cxxc5, Cyb5b, Dao, Dapk1, Dcn, Ddx6, Defb1, Dgkg, Dmgdh, Dnajc15, Dnpep, Dusp2,
Eef1b2, Eif2s1, Enpep, Eps8, Erp29, Exosc4, Faap24, Fahd2a, Fbh1, Fgf9, Flna, Fmo3, Fst, Fth1, Fyttd1, Galnt2, Gbe1, Gda, Ggh, Glod5, Grn, Grpel1, Gucy1b2, Haus7, Hddc2,
Hdip1, HIST1H4B, Hmgb1, Hrg, Hspa5, Hspa8, Ibsp, Id2, Id4, Igfbp5, Ikzf5, Inhbe, Ints13, Irf2bpl, Itm2c, Jmjd1c, Kdm5b, Klf9, Kmt5c, Lamp2, Laptm4b, Ldhal1, LOC103690178, LOC302085, Ltap1,
Lyz2, Lzts2, Macrod1, Map3k12, Marcks, Med1, Mmp2, Mpp1, Mrpl18, Mrpl43, Mrpl45, Mrps5, Msl2, Mtarc2, Mxd4, Ncbp1, Ndufb7, Ndufb8, Ndufv2, Nedd8, Nme2, Nptxr, Nr1h4, Ola1, Osgin1,
Pacc1, Palm2akap2, Pdcd6ip, Pdpk1, Pecr, Pfdn5, Pgcka1, Pitpnb, Plpp3, Pmpca, Polr2f, Popdc2, Ppp4r3a, Prodh2, Prph, Psma4, Psma5, Psmb3, Psmb4, Pth2r, Pts, Pxmp4, Qki, Ran, Rbbp7,
Rbis, Rbp1, Ren, Retsat, RGD1563521, Rnls, Rpl10, Rpl12, Rpl23, Rpl32, Rpl39, Rpl6, Rpp14, Rps17, Rps19, Rps3a, Rps6, Rpsa, Rsl1d1, Samm50, Sars1, Sat2, Scn4a, Secisbp2l, Selenoh,
Selenow, Sert1, Setd3, Slc25a30, Slc4a4, Slc7a12, Smad5, Sod2, Son, Sparc, Spop, Spp2, Src, Srgn, Stmn1, Stt3b, Tacr1, Tagln, Tgoln2, Timm10, Tmed7, Tmem176a, Tmem223, Tmem252, Tmem256,
Tmlhe, Tnc, Trappc5, Txnip, Ube2b, Uqcc2, Uqcrh, Urod, Use1, Vps51, Wbp1l, Wsb2, Ybx1

Gene list: Sodium Selenate-1.6 mg/kg in Water-Rat-Kidney-1d
